Gene list: GSE202434,GSE202438 2 V 11 TALAZOPARIB HUMAN
Species: Homo sapiens
Database: Enrichr library RummaGEO DrugPerturbations 2025
Study: GSE202434, GSE202438
Set type: genes differentially expressed after treatment with a drug or compound
Resource: https://rummageo.com/

Up-regulated or higher (240):
ABCF3, ACO2, ACOX1, ADGRF4, AFDN, AGBL5, AGTRAP, ALDH4A1, ALKBH5, AMFR, AMOTL1, ANO1, ANXA3, ANXA4, AP1M2, APH1A, APOBEC3C, ARHGAP32, ARHGEF10, ARID5B, ASAP3, ASB13, ASXL1, ATP2C2, ATRAID,
ATXN3, BACC1, BACE2, BAIAP3, BNIP3L, BPGM, BTG2, BTN3A3, C1orf116, CABYR, CARHSP1, CCNDBP1, CCNF, CCNY, CCNYL1, CDH24, CDK14, CELSR1, CHD4, CHEK2, CHIC2, CLDN1, CLSTN1, CNOT11, COPA,
CORO2A, CPA4, CSAG1, CT83, CTDSPL, CTSH, CXCL16, CYFIP1, DCAF7, DHDDS, DHTKD1, DISP2, DNAAF5, DPAGT1, DPRX, EDARADD, EFNB1, EFNB2, EIF2AK1, ELF4, EPCAM, EPHA4, ETS2, EXOSC10, F11R,
FAM114A1, FAM220A, FAM8A1, FLRT2, FOXN1, GABARAP, GGCX, GJB5, GORASP1, GPNMB, GTF2F1, GTF2I, H2AC6, H2BC9, HEATR5B, HID1, HOXD1, HSPA1A, IGSF3, ILRUN, JAGN1, JPT2, KAT7, KCTD21, KDF1,
KDM1B, KDM3B, KIAA1671, KIF3C, KLF5, KMT5B, KREMEN1, LAMA4, LITAF, LLGL1, LNX2, LRRFIP1, LYPLA2, MALL, MARCHF8, MBTPS1, MCM5, MEAK7, MED13L, MEGF9, METAP2, MKI67, MMP15, MMUT, MOB3A,
MSL2, MTHFSD, MTOR, MVB12A, MYH10, MYO1D, MYO5B, NAGA, NAIF1, NCAPD2, NGB, NHLRC1, NIBAN1, NID1, NLGN4X, NXPH4, OLFML2A, OVCA2, PBX1, PCDHA12, PCNX3, PDZD2, PELI3, PERP, PGRMC2,
PHC1, PIGQ, PKP2, PLAC8, PLBD1, PLEKHA2, PLEKHF2, PLPP2, PMEPA1, PRCP, PRR11, PSEN1, PTH2R, PTK2, PXDN, R3HDM4, RAB5B, RAB6D, RAP2B, RASSF3, RBL2, RBM23, RHOBTB3, RHOD, RIPK1,
RNASE1, RNF121, RNF168, RNF26, RPLP2, RPUSD3, RRAS2, RSF1, S100A2, SACK1A, SALL3, SAMD5, SAV1, SCPEP1, SELENOP, SERINC2, SERPINB6, SETDB1, SGMS1, SGPL1, SLC15A2, SLC44A2, SLC7A5, SLFN5, SLITRK6,
SMG6, SNX17, SPG11, STAC, STX19, STX7, SURF4, SYNGR2, TAF3, TALDO1, TAX1BP3, TBC1D1, TCF19, TGFBI, THOC6, TIMP3, TK1, TMEM127, TMEM14C, TNFAIP8, TOP1MT, TP53TG3F, TPRG1L, TRAPPC9, TSPAN15,
TYRO3, UBE2H, UBE4B, UBL3, VPS13D, WASF2, XXYLT1, ZC3H3, ZFAND5, ZIC1, ZIK1, ZNF329, ZNF488, ZNF517, ZNF704

Down-regulated or lower (172):
ABCA1, ABCA10, ACAD8, ADGRL2, AIRIM, ANKRD1, AQP9, ARIH2, ARRB1, ARRDC4, ASIC2, ASPNAT, ASTL, ATF5, AXL, BET1, BST2, C1orf216, C1orf52, C1QTNF4, CAPN2, CBFB, CCDC181, CCDC88C, CCL2,
CCNL1, CD55, CDCP1, CEP152, CHKA, CHN1, CLDN12, CLEC1B, CLMP, CMKLR1, CNIH3, CNN3, COL3A1, CSF1, CXCL5, DCTN5, DHRS2, DHX34, DNAJC1, DPYD, DPYSL3, DUSP6, E2F5, EID1, ELL2,
EOLA2, ERCC2, FAIM2, FERMT2, FGFR1, FGFRL1, FNBP1, GFPT2, GHDC, GLIPR1, GNG4, GOLM1, GPCPD1, GRAMD1B, GRPEL1, HAO1, HLA-DRA, HLA-DRB1, HLA-DRB5, HOOK2, HSD11B1, HSD17B4, HSFX2, IGFBP4, IL11,
IL18RAP, INHBA, ISM1, ITGA5, JAG1, KIRREL1, LAMA4, LAMP5, LARP1, LETM1, LRTM2, LTBP1, MAP2K1, MCAM, METTL13, MRC2, MTG2, MUC13, MUSK, MYADM, NCOR2, NDP, NDUFAF5, NEK9, NES,
NMNAT2, NR4A1, NRP1, NRSN2, OAF, ORC6, OSMR, PAEP, PARPBP, PDE12, PDK4, PDP2, PFDN4, PFKM, PGBD4, PHC2, PIGG, PLEK2, PLTP, PNISR, PNMA2, PODXL, PON1, PPARGC1A, PRNP,
PROCR, PRPF38B, PRSS2, RARRES1, RCAN1, RFK, RGS1, RGS2, RHEB, RPP25, S1PR3, SELENBP1, SERPINB1, SH2B3, SLC30A1, SLC6A13, SLC9A9, SLCO4A1, SMAP2, SMOX, SPRY1, ST18, STC1, STMN3, SULF2,
TBC1D3D, TBL1X, TFF3, THBD, TNFRSF11B, TNFSF15, TNNC1, TRRAP, UBFD1, UGGT1, UGT1A7, UHRF2, USP45, VCAM1, VEGFA, WDCP, WIPF1, WLS, WNK2, XIRP1, ZBTB18, ZNF692
